Gene list: IFNL3 mutant (SNP polymorphism) human GSE41804 sample 3109
Species: Homo sapiens
Database: Enrichr library Gene Perturbations from GEO
Study: GSE41804
Set type: genes differentially expressed after knockdown, knockout, mutation or overexpression of the named gene
Resource: http://www.ncbi.nlm.nih.gov/geo/

Up-regulated or higher (333):
PSD FBXW10 MMP1 KIT CHRDL1 LOC285095 MMP20 MIXL1 MAGEB2 NLRP7 TTTY15 MGC20647 DPEP3 ADAMDEC1 GAGE5 TMEM26 SLC47A2 LINC01139 DEFB125 HTN1 NUP210L NR5A1 LOC100505801 TP53TG3B NFE4
OR11A1 C5orf46 ADCYAP1 SHOX GKN2 LINC01619 HBB JARID2-AS1 CIMAP3 KIF15 LOC100287421 LOC100288310 LINC00944 SLC2A4 GSDMC OR3A3 KRTAP19-3 LORICRIN LINC00487 LOC101928435 POU6F2-AS2 NPSR1-AS1 POU4F2 HTR3B NEK11
NQO1 LUZP2 LINC00029 LOC101927735 MAGEA10 TMEM61 MMP12 WDR86-AS1 ZBBX LINC00923 LINC01087 LOC441242 PKIA CTXN3 CHRNG LOC101929076 LOC100996385 KDM5D SLC16A8 SLN OR6B1 LOC100505928 HSPC081 RPS4Y1 PRR23D2
C4orf54 TRPA1 LOC284263 ZFP2 PRDM13 KRABD1-AS1 GALNTL5 TMEM169 LOC729870 C10orf71 LOC101929517 TXLNGY TRIM16 OOSP2 LOC339622 DEFA3 OR5P2 TBC1D28 PTPN20 LOC440704 SNORD116@ CD1B LOC101929524 NRCAM DIRAS2
LOC728819 SLC16A9 SIGLEC12 LY6E S100A1 LOC101928837 LARP6 DKK1 LOC101927237 ZNF883 BANK1 TAFA4 LINC00189 KRT17 LINC00648 NLRP2 CEMIP TMEFF2 SCGB1A1 PSMA8 PAX9 HCG11 SPINK2 MUC19 CTSG
S100A2 LOC646482 NKX1-1 DDX3Y CMA1 LOC101927616 ADM5 CSAG3 XKRY SLCO1B3 ICAM4 CARD18 LOC100505609 LOC100132207 FSCN2 KRTAP3-1 LIN28B LOC100132345 POPDC3 COL23A1 KCNV2 LINC00307 LOC646626 GNGT1 LHX5
S100A8 KLHL1 TTTY1 IGDCC4 LALBA IL22RA2 KCNH7 CPLX2 H3C12 S100A12 MAGEA3 IFNG LINC00710 LOC100130452 RHOV SAGE1 DSC1 FSIP1 SERPINB2 LINC00408 LOC101926996 LOC100506034 PROK2 ZFHX4-AS1 LOC1720
LINC01116 ROR1-AS1 PAX8-AS1 AKIRIN2-AS1 ALDH3A1 ESPNP TRIM43B LOC146795 SPTA1 LOC100287349 HOXC10 LOC654841 RUNX1-IT1 LOC284788 ZNF204P LINC00221 OLFM4 LOC100507653 LINC00942 CFAP47 SEC14L5 CNTN6 LOC100130992 MAGEA2B CPA3
CRCT1 LINC01220 LOC100507156 LINC00567 REM2 LOC101929154 DNAJC5B PMAIP1 MME MISP LOC101929570 MMP7 RLN2 CHAC1 EYA4 PRSS2 USP9Y TLR8-AS1 TAAR3P LINC01233 HLA-DRB4 LOC727818 RFPL1S GAGE12E LOC100507224
LTF KRTAP1-1 DTX2 LOC100506851 VAX2 LINC00327 PKHD1L1 LOC646588 GPR84 LOC339975 LINC01215 KIR2DL2 FLJ22184 LOC340340 ZFP37 TNF VLDLR RACGAP1P1 LINC01398 LOC257152 LINC00163 FZD2 PCAT6 MMP26 LOC497256
CMTM2 GSN-AS1 KANK4 INHA SLC6A14 FRMPD2B LOC101929631 LOC101928441 AQP10 TNNC1 LOC100131354 LOC146513 SFN PCDHAC2 BTNL8 ZSWIM5 NDP LOC101929210 HHATL SLC7A11-AS1 KRTAP4-8 LOC728868 TREML4 UNC45B LOC100132735
LOC101928580 GRM5 ZNF526 CHODL ZNF80 FAM186B OTOS SHISA2 STMP1 LOC200609 DGKG LINC00330 LOC101928886 MGAT4EP MAGEL2 LOC101929505 RNF186 GAGE12I CFAP299 LOC339862 FGFBP2 CTAG1A NECTIN3-AS1 LOC101929586 EIF1AY
ANKS3 APOBEC3B LOC100505730 GAGE12C TAAR5 TPTE PSRC1 SLC27A6 CCDC116 KHDC3L CCR3 SIGLEC17P WFDC11 PRELID3A TSPAN11 LINC02961 CRLF2 NEU4 CHIT1 WNT5A PCSK1 AWAT1 SPRR1B LOC645739 LOXHD1
NXNL2 EDARADD FLJ35816 LINC00445 ERI3 GAGE3 LINC00423 LHFPL3-AS1

Down-regulated or lower (267):
ACTC1, AKAIN1, AKR1D1, ALPK2, ANKRD29, APOA5, APOD, AQP8, ARL14, ARMH4, ASB5, ATP1A2, ATXN8OS, B3GALT5-AS1, BEGAIN, BTBD16, BTG2-DT, C16orf89, C3orf70, C6orf15, C9orf57, CA11, CA3, CAPZA3, CBLN2,
CCDC142, CCDC159, CCDC89, CCL20, CCNT2-AS1, CD34, CDH12, CFAP161, CFHR5, CHL1-AS1, CLVS1, CNDP1, CPA6, CPN1, CRISP3, CRP, CRYBA2, CRYGB, CSMD3, CSN1S2AP, CTNNA2, CUBN, CYP17A1, CYP2A6, CYP2A7,
CYP3A7, DAPL1, DCAF4L1, DCDC2, DEPDC1-AS1, DEPDC1B, DGKK, DLG1-AS1, DPY19L2P3, DSG4, DUSP13B, DYNLT5, ECRG4, EFCAB12, EID2B, EN2, ENO3, FAM124B, FAM151A, FAM167B, FAM215A, FCRLB, FFAR2, FGF13-AS1, FLJ46875,
FMO6P, FMO9P, FOLH1B, FOXE3, FRMD7, G6PC1, GALNT15, GARIN2, GARIN6, GBP6, GDF10, GJA5, GLT1D1, GML, GPBAR1, GPR19, GREM2, GRK4, GSC2, GSTT1, GSTT2, GYS2, H2BC15, HES5, HS3ST5,
HSD3B2, HYAL6P, IFNA5, IFNW1, IGFBP1, IGHV2-70, IL17C, INSM2, IRX4-DT, IYD, KAAG1, KCNK1, KIF18B, KIF7, KIF9-AS1, KRTAP5-9, LCNL1, LECT2, LEPR, LHB, LILRA3, LINC00240, LINC00290, LINC00523, LINC00639,
LINC00659, LINC00682, LINC01082, LINC01554, LIPF, LMO3, LOC100128840, LOC100129620, LOC100130815, LOC100130911, LOC100131303, LOC100131860, LOC100132661, LOC100133131, LOC100287027, LOC100287039, LOC100288954, LOC100505498, LOC100506591, LOC100506816, LOC100507235, LOC100507525, LOC101927310, LOC101927641, LOC101927709,
LOC101928135, LOC101928386, LOC101928418, LOC101928590, LOC101929123, LOC101929268, LOC101929312, LOC101929319, LOC101929645, LOC157740, LOC283665, LOC283868, LOC285043, LOC339978, LOC400684, LOC401098, LOC554207, LOC642846, LOC729083, LOC729162, LRRC3B, LRRC63, LRRTM4, LYG2, MB,
MKNK1-AS1, MLIP, MYH4, MYL1, NEK10, NRSN2, OR2C3, OR4F29, P2RY11, P3H3, PACRG-AS1, PCDHA10, PCDHB2, PCDHGB6, PDE6C, PHOX2A, PLP1, PRL, PRO1483, PRR18, PSMG3-AS1, PTH2, PTOV1-AS1, RAB36, RAB9BP1,
RALYL, RASL12, RGS9, RPS6KL1, RPS8P8, SATB2, SENCR, SERPINA12, SERPINB5, SGIP1, SH3RF3-AS1, SI, SIPA1L2, SLC1A2, SLC25A3P1, SLC25A41, SLC27A4, SLC35G3, SLC39A12, SOCS2, SOS1-IT1, SPACA4, SPATA41, SPATS1, SPDYA,
SPMIP10, SRY, SSTR1, STH, SULT1E1, SYNDIG1, TAS2R3, TCAM1P, TCL1B, TESK1, TFF2, THEM5, THNSL2, THSD7B, TIMP4, TMEM158, TMEM255B, TMEM74, TMSB15A, TOP1P2, TOX2, TRABD2A, TRBV25-1, TRIM40, TRIM51,
TRIM55, TRIP13, TRPC6, TSIX, TTK, TTTY8B, UBE2QL1, UPP2, USP5, VNN3P, VTCN1, WNK4, XIST, XK, ZNF300, ZNF300P1, ZNF469
